CPC010 MCF7 24H-BRD-K85853281-10.0
Homo sapiens, Enrichr library LINCS L1000 Chem Pert

Set type: genes differentially expressed after treatment with a drug or compound
Resource: https://clue.io/

Up-regulated or higher (101):
ABCF2, ACSBG1, ACTG1, ADAM17, AGER, AKAP6, AKR1C1, ALDH1A2, ANXA2P2, APOA1, APOOL, ARHGAP19, ARHGAP22, ASAP2, ASS1, ATP6V0A2, ATP6V0E1, BAHCC1, BCL2L10, BEGAIN, CCL19, CD164, CD82, CDK10, CHKA,
COPE, COPZ1, CPE, CPNE6, CRYGA, CRYGB, CRYGC, CTBP2, CTNNA1, CYBB, DICER1, DKFZP434C153, DLEC1, DLGAP1, DNPH1, DPY19L2P2, DTX2, ECEL1, EDN3, EFNA4, EIF4ENIF1, ELF4, EPS8L2, F3, FPR2,
GPRASP3, GRN, H2BC5, HAX1, HBB, HNF4A, HNRNPA3, HTR3A, HUS1, ID3, ID4, IDH2, IFNW1, IGF2R, IGFALS, IL22RA1, KNL1, KNOP1, KRT5, LDB3, LHFPL6, LILRA6, LINC00574, LMF2, MAPKAPK5,
MPP3, MRPL24, NEU2, NPAS1, NPHS2, NPR2, NR3C1, NR3C2, NRP1, NRXN2, P2RY2, PCLAF, PMEPA1, PPP2R5D, PRPF18, PTMA, QTGAL, RADX, RPS16, SMC3, SMYD3, SNHG32, SPIDR, TBC1D1, TBXA2R,
ULK2

Down-regulated or lower (222):
AASS ABCC9 ABCD2 ABCG1 ABI2 ABLIM1 ACAT1 ACTB ACTN2 ACVRL1 ADAM10 ADAM11 ADCK2 ADGRL4 ADH5 AGRP AIPL1 AKAP13 ALDH3B2 ALDOC AMDHD2 AMPD3 ANKRD10 ANKRD36BP2 ANKRD40
ANXA11 ANXA4 ANXA5 AOX1 AQP1 ARAP2 ARG2 ARGLU1 ARHGAP25 ARHGAP32 ARID4B ARID5B ARIH2 ARRB2 ASAH1 ASMT ATG9A ATP2A3 ATP6V1D ATXN7L1 AURKB B4GALT1 BBS9 BCAR3 BCL6
BIN3-IT1 BMAL2 BMS1 BTG1 BTG3 C1orf54 CA12 CALM3 CAMKK2 CARMIL1 CASKIN2 CASP3 CAT CBFB CBR3 CCHCR1 CCND3 CCNL1 CCNT2 CD180 CD2BP2 CD3G CD4 CD86 CD8A
CDK9 CENPN CEP112 CES3 CHD3 CHTOP CLCC1 CLCN7 CLDN11 CLEC16A CLOCK CMKLR1 CNIH1 CNOT4 COA1 CREB3L1 CSF3 CSF3R CSH1 CSRP3 CTRL CTSD CYP20A1 DAP DBP
DDB2 DDX19A DEFB1 DEGS1 DHX34 DICER1 DKK3 DLEU1 DNAAF2 DNAH17 DNAI2 DNAJA3 DNALI1 DSP DUS1L DUSP3 EDNRB EEF1D ELAC1 ELF5 ELK4 EML3 ENTREP3 EPHA3 ETFB
EXO5 FAM13A FAM186A FBRS FFAR3 FGF21 FGFR1 FKBPL FKSG49 FLJ42627 FLNB FOXC2 FOXN1 FSCN1 FTCD FUBP1 FUBP3 FUT7 GALNT2 GALNT7 GAPDH GGA1 GLYR1 GNAI3 GNAS
GNPAT GNPDA1 GPATCH2 GPD2 GPHN GPR161 GPR37L1 GPR65 GRIK1 GSDMB GZMH HADH HAND2 HARS1 HCG4 HDAC3 HEG1 HIF1AN HIKESHI HLA-DRA HOXD10 HROB HTATSF1 IFNA2 IL16
IPO13 IQGAP1 ISOC1 JADE2 KAT6A LIPA LSR LYRM9 MAP2K5 MNAT1 MYL9 MYO10 NALF2 NNT OXA1L PARP1 PHGDH POP4 RAB3GAP1 RALA RFC2 RHOV SGCB SKIC2 SLC19A4P
SLC25A14 SMNDC1 SORBS3 SPAG7 STAT3 STAT5B STEAP1B STUB1 SYPL1 TASOR2 TIMELESS TMCO1 TMEM230 TMEM97 TRAPPC6A TSPAN3 USP14 VCL WASHC3 WASHC4 XPNPEP1 ZNF586
